CRCGN017_MCF10A.WT.HP_24H:K04
Homo sapiens, Harmonizome dataset Carcinogenome Chemical Perturbation Carcinogenicity Signatures

glutaraldehyde 96.8 um perturbation at 24 h in MCF10A.WT.HP (Carcinogenome)

Set type: small molecule perturbation
Association: gene-small molecule perturbation associations by differential expression of gene following small molecule perturbation
Measurement: gene expression by L1000 assay

Increased expression (18):
- AGR2 (anterior gradient 2, protein disulphide isomerase family member)
- ACAA1 (acetyl-CoA acyltransferase 1)
- ADO (2-aminoethanethiol dioxygenase)
- HSD17B11 (hydroxysteroid 17-beta dehydrogenase 11)
- LAGE3 (L antigen family member 3)
- TGFBR2 (transforming growth factor beta receptor 2)
- PTGS2 (prostaglandin-endoperoxide synthase 2)
- SNAP25 (synaptosome associated protein 25)
- TBX2 (T-box transcription factor 2)
- COMP (cartilage oligomeric matrix protein)
- RAB31 (RAB31, member RAS oncogene family)
- MOCS3 (molybdenum cofactor synthesis 3)
- ABCC5 (ATP binding cassette subfamily C member 5)
- ADAT1 (adenosine deaminase tRNA specific 1)
- CASP2 (caspase 2)
- ZNF134 (zinc finger protein 134)
- ADAM15 (ADAM metallopeptidase domain 15)
- FIS1 (fission, mitochondrial 1)

Decreased expression (19):
TIMM9, PGAM4, BASP1, CNDP2, KIF14, SLC7A5, COPS7A, PCCB, G3BP1, FPGS, CD320, ARID4A, TGDS, TERF2, TMEM176A, CCDC59, CUEDC1, GDF15, ARHGAP5
